Ivermectin_A-427
Homo sapiens, Harmonizome dataset Tahoe Therapeutics Tahoe 100M Perturbation Atlas

Ivermectin perturbation in A-427 cell line (Tahoe Therapeutics)

Set type: drug perturbation
Association: gene-drug perturbation associations by differential expression of gene following drug perturbation
Measurement: gene expression by RNA-seq

Increased expression (100):
- YAP1 (Yes1 associated transcriptional regulator)
- HMGA2 (high mobility group AT-hook 2)
- HSP90AB1 (heat shock protein 90 alpha family class B member 1)
- SCD (stearoyl-CoA desaturase)
- SEMA3C (semaphorin 3C)
- NLGN1 (neuroligin 1)
- ASPH (aspartate beta-hydroxylase)
- JMJD1C (jumonji domain containing 1C)
- SLC2A3 (solute carrier family 2 member 3)
- RRM2 (ribonucleotide reductase regulatory subunit M2)
- VMP1 (vacuole membrane protein 1)
- EGR1 (early growth response 1)
- ITGB1 (integrin subunit beta 1)
- IMMP2L (inner mitochondrial membrane peptidase subunit 2)
- HSP90AA1 (heat shock protein 90 alpha family class A member 1)
- NHSL1 (NHS like 1)
- INTS6 (integrator complex subunit 6)
- ROBO2 (roundabout guidance receptor 2)
- USP34 (ubiquitin specific peptidase 34)
- EHBP1 (EH domain binding protein 1)
- PDGFC (platelet derived growth factor C)
- POTEF (POTE ankyrin domain family member F)
- TPM3 (tropomyosin 3)
- PCBP2 (poly(rC) binding protein 2)
- PCDH9 (protocadherin 9)
- ERC1 (ELKS/RAB6-interacting/CAST family member 1)
- RAB7A (RAB7A, member RAS oncogene family)
- HSPA9 (heat shock protein family A (Hsp70) member 9)
- PHLDA1 (pleckstrin homology like domain family A member 1)
- HNRNPA1 (heterogeneous nuclear ribonucleoprotein A1)
- IPO7 (importin 7)
- EPHA5 (EPH receptor A5)
- PITPNC1 (phosphatidylinositol transfer protein cytoplasmic 1)
- DENND5A (DENN domain containing 5A)
- ZSWIM6 (zinc finger SWIM-type containing 6)
- HIVEP2 (HIVEP zinc finger 2)
- WWOX (WW domain containing oxidoreductase)
- TBL1XR1 (TBL1X/Y related 1)
- ERO1A (endoplasmic reticulum oxidoreductase 1 alpha)
- DIP2B (DIP2 acetate--CoA ligase B (putative))
- ERRFI1 (ERBB receptor feedback inhibitor 1)
- EPHA6 (EPH receptor A6)
- CCN2 (cellular communication network factor 2)
- BRD2 (bromodomain containing 2)
- RPL3 (ribosomal protein L3)
- LRMDA (leucine rich melanocyte differentiation associated)
- ANKRD17 (ankyrin repeat domain 17)
- ZNF638 (zinc finger protein 638)
- BABAM2 (BRISC and BRCA1 A complex member 2)
- HSPA8 (heat shock protein family A (Hsp70) member 8)
- PHC3 (polyhomeotic homolog 3)
- RTN4 (reticulon 4)
- WDPCP (WD repeat containing planar cell polarity effector)
- CCNL1 (cyclin L1)
- P4HB (prolyl 4-hydroxylase subunit beta)
- EIF4G1 (eukaryotic translation initiation factor 4 gamma 1)
- RHOA (ras homolog family member A)
- PMEPA1 (prostate transmembrane protein, androgen induced 1)
- MBD5 (methyl-CpG binding domain protein 5)
- IGF2BP3 (insulin like growth factor 2 mRNA binding protein 3)
- ASXL2 (ASXL transcriptional regulator 2)
- CDH12 (cadherin 12)
- PRH1 (proline rich protein HaeIII subfamily 1)
- FAT1 (FAT atypical cadherin 1)
- AGAP1 (ArfGAP with GTPase domain, ankyrin repeat and PH domain 1)
- RCOR1 (REST corepressor 1)
- NECTIN3 (nectin cell adhesion molecule 3)
- EEF2 (eukaryotic translation elongation factor 2)
- WNK1 (WNK lysine deficient protein kinase 1)
- TMEM41B (transmembrane protein 41B)
- KCMF1 (potassium channel modulatory factor 1)
- SERPINB2 (serpin family B member 2)
- MSRB3 (methionine sulfoxide reductase B3)
- NFAT5 (nuclear factor of activated T cells 5)
- NEGR1 (neuronal growth regulator 1)
- PKM (pyruvate kinase M1/2)
- RAB10 (RAB10, member RAS oncogene family)
- ARL15 (ARF like GTPase 15)
- EEF1A1 (eukaryotic translation elongation factor 1 alpha 1)
- TBK1 (TANK binding kinase 1)
- PRELID2 (PRELI domain containing 2)
- RAPGEF6 (Rap guanine nucleotide exchange factor 6)
- KRR1 (KRR1 small subunit processome component)
- ACTG1 (actin gamma 1)
- PDE4B (phosphodiesterase 4B)
- VPS13B (vacuolar protein sorting 13 homolog B)
- POLA1 (DNA polymerase alpha 1, catalytic subunit)
- HERC4 (HECT and RLD domain containing E3 ubiquitin protein ligase 4)
- AGO3 (argonaute RISC catalytic component 3)
- DIAPH1 (diaphanous related formin 1)
- HUWE1 (HECT, UBA and WWE domain containing E3 ubiquitin protein ligase 1)
- PSMD14 (proteasome 26S subunit, non-ATPase 14)
- ANKS1B (ankyrin repeat and sterile alpha motif domain containing 1B)
- SRRM2 (serine/arginine repetitive matrix 2)
- TENM3 (teneurin transmembrane protein 3)
- PCDH7 (protocadherin 7)
- HOMER1 (homer scaffold protein 1)
- MCL1 (MCL1 apoptosis regulator, BCL2 family member)
- FXR1 (FMR1 autosomal homolog 1)
- HELZ (helicase with zinc finger)

Decreased expression (100):
- TMSB10 (thymosin beta 10)
- VIM (vimentin)
- CELF2 (CUGBP Elav-like family member 2)
- AHNAK (AHNAK nucleoprotein)
- ERBB4 (erb-b2 receptor tyrosine kinase 4)
- MYL12B (myosin light chain 12B)
- HSPA5 (heat shock protein family A (Hsp70) member 5)
- CLDN1 (claudin 1)
- LMO7 (LIM domain 7)
- SNCA (synuclein alpha)
- ALDH1A1 (aldehyde dehydrogenase 1 family member A1)
- FTL (ferritin light chain)
- MDM2 (MDM2 proto-oncogene)
- AREG (amphiregulin)
- MMP12 (matrix metallopeptidase 12)
- IFIH1 (interferon induced with helicase C domain 1)
- H1-0 (H1.0 linker histone)
- ARL6IP1 (ARL6 interacting reticulophagy regulator 1)
- RAD21 (RAD21 cohesin complex component)
- MYL12A (myosin light chain 12A)
- ADGRG6 (adhesion G protein-coupled receptor G6)
- PTMA (prothymosin alpha)
- CALM2 (calmodulin 2)
- SMURF2 (SMAD specific E3 ubiquitin protein ligase 2)
- YBX3 (Y-box binding protein 3)
- TOP2A (DNA topoisomerase II alpha)
- RPL12 (ribosomal protein L12)
- BIRC3 (baculoviral IAP repeat containing 3)
- GAPDH (glyceraldehyde-3-phosphate dehydrogenase)
- RPLP1 (ribosomal protein lateral stalk subunit P1)
- DLC1 (DLC1 Rho GTPase activating protein)
- RPL19 (ribosomal protein L19)
- RPS27A (ribosomal protein S27a)
- RASAL2 (RAS protein activator like 2)
- DST (dystonin)
- KIF5B (kinesin family member 5B)
- CENPF (centromere protein F)
- LARP1 (La ribonucleoprotein 1, translational regulator)
- CCT5 (chaperonin containing TCP1 subunit 5)
- XPO1 (exportin 1)
- CENPE (centromere protein E)
- YES1 (YES proto-oncogene 1, Src family tyrosine kinase)
- RPL8 (ribosomal protein L8)
- TMEM131 (transmembrane protein 131)
- NIPSNAP2 (nipsnap homolog 2)
- U2SURP (U2 snRNP associated SURP domain containing)
- RPS8 (ribosomal protein S8)
- PCNP (PEST proteolytic signal containing nuclear protein)
- ATP5F1B (ATP synthase F1 subunit beta)
- RPL35A (ribosomal protein L35a)
- THOC2 (THO complex subunit 2)
- CAVIN1 (caveolae associated protein 1)
- NAP1L1 (nucleosome assembly protein 1 like 1)
- EPRS1 (glutamyl-prolyl-tRNA synthetase 1)
- RPS24 (ribosomal protein S24)
- RPL11 (ribosomal protein L11)
- RPS16 (ribosomal protein S16)
- EIF2AK1 (eukaryotic translation initiation factor 2 alpha kinase 1)
- NUCKS1 (nuclear casein kinase and cyclin dependent kinase substrate 1)
- TM4SF1 (transmembrane 4 L six family member 1)
- SLC38A2 (solute carrier family 38 member 2)
- NF1 (neurofibromin 1)
- CNRIP1 (cannabinoid receptor interacting protein 1)
- RPL34 (ribosomal protein L34)
- TM7SF3 (transmembrane 7 superfamily member 3)
- MAP3K2 (mitogen-activated protein kinase kinase kinase 2)
- NCOR1 (nuclear receptor corepressor 1)
- RPL32 (ribosomal protein L32)
- SLC25A36 (solute carrier family 25 member 36)
- RPL38 (ribosomal protein L38)
- KDM3A (lysine demethylase 3A)
- SYT1 (synaptotagmin 1)
- RAI14 (retinoic acid induced 14)
- RBM27 (RNA binding motif protein 27)
- HSPB1 (heat shock protein family B (small) member 1)
- EGFR (epidermal growth factor receptor)
- LARS1 (leucyl-tRNA synthetase 1)
- SRP72 (signal recognition particle 72)
- STARD4 (StAR related lipid transfer domain containing 4)
- PJA2 (praja ring finger ubiquitin ligase 2)
- MAP1B (microtubule associated protein 1B)
- OXR1 (oxidation resistance 1)
- CCDC47 (coiled-coil domain containing 47)
- DPYD (dihydropyrimidine dehydrogenase)
- KPNB1 (karyopherin subunit beta 1)
- PIK3CB (phosphatidylinositol-4,5-bisphosphate 3-kinase catalytic subunit beta)
- TAF1D (TATA-box binding protein associated factor, RNA polymerase I subunit D)
- ZFAND6 (zinc finger AN1-type containing 6)
- LMAN1 (lectin, mannose binding 1)
- RSL1D1 (ribosomal L1 domain containing 1)
- RBMS3 (RNA binding motif single stranded interacting protein 3)
- EIF1 (eukaryotic translation initiation factor 1)
- CRISPLD1 (cysteine rich secretory protein LCCL domain containing 1)
- TXNRD1 (thioredoxin reductase 1)
- PDCD10 (programmed cell death 10)
- WDR43 (WD repeat domain 43)
- RAB1A (RAB1A, member RAS oncogene family)
- SSB (small RNA binding exonuclease protection factor La)
- PLK2 (polo like kinase 2)
- S100A6 (S100 calcium binding protein A6)
